Organism: Homo sapiens
Source: Enrichr library LINCS L1000 Chem Pert Consensus Sigs
Set type: genes differentially expressed after treatment with a drug or compound
Resource: https://maayanlab.cloud/sigcom-lincs/#/Download

Up-regulated or higher (245):
BCAT1, CHL1, MAPK1, RP2, WT1, GALNT3, ARHGAP22, KDM5D, DHRS2, BHLHE41, EMP3, SSBP2, BEX4, SLC16A6, EGLN3, MS4A6A, NFATC3, MUC16, RAB25, GNE, PHLDA2, UBE2E3, LST1, CD9, RCBTB2,
CYB5A, ACAT2, GCG, IGFBP2, S100A9, CX3CR1, PEG3, IFIT1, TSC22D3, ACTR10, LPAR1, DAPK1, ATG3, IL6R, TEX30, MUC5B, AIF1, MMP19, CDC42, FADS1, PDGFC, EMX2, DR1, GALNT12, STEAP1,
VDAC1, SCNN1A, PCNA, THBS1, FN1, DLST, PAGE4, SLCO3A1, LEP, STAR, THY1, SUMO3, TMBIM1, TFPI2, GNAI1, COXFA4L2, KCTD12, USP9Y, TMEM97, MGST3, RAMP1, PTX3, SQLE, DHCR7, S100A14,
TUBB6, MFAP5, DUSP5, CSTA, GALNT6, CFD, L1CAM, SCEL, UCHL1, IFI6, GULP1, EREG, COLEC12, ISG15, KLK8, NPR3, TMEM230, HSPA6, HMGCR, NQO1, CCNG2, PGAM1, CRIP1, FGFBP1, ACLY,
TMEM135, RELB, HOPX, ELK3, LGALS1, INSIG1, FADS2, CLDN10, RTN3, IGF2BP3, LDHA, TMEM100, EFHC2, NPC1, TBC1D9, GPR183, SSR3, CILP, AIDA, ASS1, HOXB5, SLC17A6, CD99, CCL13, PUDP,
CYTIP, CLCA4, NCK1, IDH1, KLF6, MAB21L2, CD36, AOC1, HK2, ITSN1, ACSL1, SST, CLEC7A, MAOA, PRKAR2B, NSDHL, PGD, LSS, NPR1, PLEK, G0S2, SCG2, ZNF43, IMPA2, AREG,
ESRP1, PTGIS, GUCY1B1, AKR1C2, DSTN, ARMCX1, SC5D, S100A8, DHCR24, NPIPB3, MTHFD2, SPINK2, TYROBP, HMGCS1, CLC, MSMO1, MME, FDX1, RASSF2, DOK5, HOXB2, RGS10, CCP110, CYP51A1, YWHAH,
ERG28, EVI2A, RAB32, FDFT1, EBP, RBM3, FBN2, PYCARD, TXNDC9, DUSP6, SH3GLB1, FCGR2C, ADIPOQ, MMD, DEFB1, NCF2, HOXC6, PLIN1, FRMD4B, CD300A, HOOK2, RDH11, BCL2A1, TMEM14B, F13A1,
PPBP, PXMP2, ENPP1, FCGR2B, HOXB6, ANPEP, ENPP4, EIF4EBP1, TIMM9, CLIC3, IFNGR1, ADAM28, FDPS, CNIH1, MIF, CST6, PPM1A, EIF1AY, IFNGR2, IL1RN, RNF125, ADAM9, KLK6, SLC31A2, SCD,
ZNF185, MEIS1, NRP1, FABP5, IDI1, HBD, MNDA, PAK1, ARHGAP6, STMN2, RGS17, INSM1, SERPINB2, CRH, KIF1A, CD52, SLC7A11, KLK7, EMP1, CXCL8

Down-regulated or lower (248):
ZHX2, BASP1, NEDD9, NRN1, KRR1, MKI67, CD74, ZC3HAV1, ACAA1, GNA11, GSTK1, ARHGEF3, MFAP2, SLC12A2, HECA, SYNE1, NUCB1, DGKZ, OFD1, CXCL6, CEP70, TECR, GPI, HSPA1A, GZMA,
FOXF2, COBL, TXNL4B, CYFIP2, ABCC10, RFC2, FAM8A1, BCLAF1, ZKSCAN1, CYBA, STK26, PRTN3, GABRP, ELP1, ALDH1A1, VPS13C, STUB1, OLFM4, NCOA1, MAN2A1, AKAP1, SLC47A1, HSPB8, CX3CL1, KIF5B,
TLE5, COL6A2, ARID4B, NID1, LGALS3BP, SORBS2, SLCO2A1, APOC1, SNRNP70, ASPN, CD27, PLA2G4A, DNAJA3, PTPRK, SERPINA1, TIA1, MTIF2, CKB, FMO3, SERPINA3, SDF4, HEY1, BAG3, GOT2, CD38,
DSG2, CTSH, ITPR3, GSTA1, HIBCH, BBX, CFH, TNIK, PLK2, MEIS2, BTG1, PILRB, ZBTB38, BRD2, CD79A, HEPH, OXA1L, LEF1, NES, LAMB1, CDC25B, TLE1, MET, USP13, MTUS1,
WEE1, AQP3, SLC75A1, LRP4, PDZRN3, CFI, SFTPB, ZNF12, FGF13, ITPKB, PRF1, ID4, PTCD3, PTPN18, SELENBP1, TMEM158, RASGRP1, JCHAIN, BGN, POLR2I, ZRSR2, RFNG, ANOS1, GEM, COCH,
CHD9, PRKCA, STRA6, COG2, AKAP8L, STAG2, SUN1, PMP22, MSX1, HNRNPA1, PFKM, CSGALNACT1, DHTKD1, POU2AF1, OBSL1, GBP2, REEP1, TLR4, BEX1, NUCKS1, HSPH1, GYG1, BDH2, SOSTDC1, ITGA6,
ATP6V0E2, EPHX2, TUBD1, MAP2K5, RFC5, SOX4, PPM1H, MED13, EPB41L2, CCNB2, TRIB2, SERPINI1, TRAPPC3, GSDMB, PGBD5, CADM1, PODXL, CD320, SMARCA4, PLAAT1, TOX, NDRG2, NOSIP, DST, PHLPP1,
MMP7, VPREB3, PLS3, BRD4, SOX9, STXBP2, NR4A1, CCN2, SLC26A2, DNPH1, SPSB3, CHCHD7, SVIL, AP3D1, PNISR, HDAC1, HSPA4L, CDK5RAP3, TNFSF10, RNF167, ZBTB35, UBE2S, RAB31, ENAH, RHOBTB3,
SAFB2, WWTR1, AUTS2, GPM6B, CXCL13, MACF1, MED24, MMP11, NPDC1, SFRP4, CHI3L1, PRR5, LUM, NEBL, AKAP8, CDH3, TPSAB1, ROCK2, CXCL14, P2RX5, AGT, COL3A1, NFIC, LONP1, RALGDS,
ABCA1, LUC7L3, MAF, ELANE, ENGASE, GPD1L, SIRT3, WDR59, SLTM, MGP, KRAS, NUMA1, UBE2J1, RNPS1, PDGFD, DNAJC9, SRRT, MYLIP, MAPKAPK2, PPP2R5E, WDR6, VGLL4, KRT81

Gene set: Timosaponin
